Gene list: Cetylpyridinium Bromide-119 mg/kg in Water-Rat-Liver-1d
Species: Rattus norvegicus
Database: Enrichr library DrugMatrix
Set type: genes differentially expressed in rat or human cells and tissues after a compound
Resource: https://ntp.niehs.nih.gov/drugmatrix/

Up-regulated or higher (317):
Abcb6, Acad8, Acadl, Acadm, Acads, Acadvl, Acox2, Acsl1, Adi1, Adra2b, Agt, Ahcy, Akr1c14, Alas1, Amacr, Ammecr1l, Ang, Anxa1, Ap2m1, Apcs, Apoa1, Apoa2, Apoa5, Apoc1, Araf,
Asgr1, Asgr2, Aspg, Tat, Atp5mc2, Atp6v1f, Azgp1, Baat, Bri3, Bsg, C4bpa, C5h1orf210, C5h1orf50, Ca3, Ca5a, Calm2, Camk1, Ccl6, Ccnl1, Ccs, Cdo1, Cebpa, Cela1, Cept1, Ces1c,
Cfi, Cib1, Cldn3, Cmpk1, Col18a1, Cops4, Cops9, Cox14, Cox7a2l, Cox7b, Cpb2, Cpt1a, Crem, Crmp1, Csad, Ctsc, Ctsl, Cyp2c11, Cyp2e1, Cyp3a18, Cyp51, Cyp8b1, Dazap1, Decr1, Dgat2,
Dhtkd1, Dio1, Dnajc3, Dnase1l3, Uox, Dpyd, Dsp, Dstn, Ece1, Eci3, Ei24, Eif3h, Eif4a1, Emc3, Enpep, Enpp2, Ephx2, F5, Faap24, Fabp7, Fads2, Fcgrt, Fetub, Fgb, Fgf9,
Fmo1, Fmo3, Ftcd, Fth1, G0s2, Gadd45a, Gamt, Gch1, Gchfr, Gck, Gclm, Gjb1, Glmp, Glod5, Gpm6a, Grhpr, Grpel1, Gstm1, Gtf2b, Haao, Hacl1, Hao2, Herpud1, Hexa, Hhex,
Higd2a, Hmga2, Hmgcr, Hmgcs1, Hp, Hrg, Hsd17b10, Hsd17b2, Hsd17b6, Iah1, Inhbe, Isca2, Ivns1abp, Jade1, Jtb, Kat2b, Kdelr1, Khk, Klc4, Klf15, Klf9, Pnp, Klkb1, Kmt2b, Kti12,
Kynu, Lamtor4, Lcat, Ldha, Lipc, LOC120101643, LOC679725, Lrp11, Lrp3, Lrpprc, Lsr, Luc7l2, Lurap1l, Lyve1, Maob, Map2k5, Masp2, Mat1a, Mbl1, Mcee, Mfsd2a, Mgat4b, Mgst1, Mpc1, Mpst,
Mrpl16, Mrpl30, Mrps31, Msrb1, Mst1, Mtarc1, Mtarc2, Mtss1, Ndfip1, Ndufb10, Ndufb8, Nedd4, Nedd4l, Nherf1, Nipsnap1, Nipsnap3a, Nit2, Nlgn2, Nme3, Npc2, Npm1, Nr0b2, Nr1i2, Nrbp2, Nsdhl,
Nudt4, Nupr1, Os9, Pbld1, Pck1, Pdia4, Pecr, Pfkfb1, Pgrmc1, Pigu, Pkdcc, Plekhf1, Plg, Pnpla2, Polg2, Popdc2, Ppcs, Ppm1a, Ppp1cc, Ppp1r3c, Ppp3r1, Ppp4r3a, Prdx1, Proc, Prodh2,
Psmb3, Psmb7, Psme1, Pttg1ip, Pxmp4, Rab11a, Rab17, Rack1, Rbp1, Rdh16, Rdh5, Retreg1, RGD1564906, RGD1565157, Rida, Rmdn3, Rpl10, Rpl23, Rpl39, Rps15, Rps20, Sar1b, Scarb1, Scp2, Sdc2,
Sds, Sephs2, Serpina11, Serpina3m, Serpina3n, Serping1, Sigmar1, Slc10a1, Slc22a7, Slc25a20, Slc25a25, Slc25a3, Slc25a30, Slc27a2, Slc2a2, Slc31a1, Slc31a2, Slc37a4, Slc38a2, Slc39a4, Slc66a2, Smad5, Smcp, Smim14, Smim7,
Sparc, Spp2, Srsf11, Srsf5, Stard10, Stmp1, Stradb, Sult1a1, SULT1C1, Sult1e1, Tarbp2, Terf2ip, Timm13, Tmbim6, Tmed2, Tmem14c, Tmem176a, Tmem205, Tmem223, Tmem50a, Tns1, Tob2, Trak1, Tram1, Trappc6a,
Trir, Tsku, Tspan12, Tst, Ube2b, Unc5a, Ung, Upb1, Use1, Vmp1, Vtn, Xylb, Ypel3, Zeb1, Zfp189, Zfp354a, Zfp36

Down-regulated or lower (283):
A2m, Aadac, Aadat, Abhd8, Abi1, Acaa1b, Acaa2, Acat1, Acly, Acp2, Acsl4, Adh1c, Adipor2, Aifm1, Akr1a1, Akr1d1, Alb, Alcam, Aldh3a2, Aldh6a1, Amfr, Ankrd13c, Aox1, Apoe, Asic3,
Atp5f1a, Atp5f1c, Atp5mc1, Atp5mc3, Avpr1a, Bckdhb, Bkgd, Bmal1, C18h18orf32, C3, C9, Carhsp1, Cavin3, Ccdc167, Ccdc47, Cd14, Cd302, Cd74, Cdc42, Cdipt, Cfl1, Cideb, Cisd1, Clpx, Cmbl,
Cmtr1, Comt, Cp, Creg1, Creld2, Csrp1, Cth, Cxcl12, Cxxc5, Cyp1a2, Cyp2a2, Cyp2c22, Cyp2c6, Cyp3a23-3a1, Dab2ip, Dalrd3, Dcxr, Ddc, Ddx6, Depp1, Dhrs1, Diaph1, Dlc1, Dnajc15, Dnpep,
Dpp4, Dpys, Dus1l, Dusp3, Eef1b2, Eif4g2, Enpp3, Esd, Etfb, Fabp1, Fads1, Fasn, Fbp1, Fbxo9, Fkbp11, G3bp2, G6pc1, Gabarap, Gars1, Gbe1, Gc, Gclc, Gda, Ghdc, Gk,
Gldc, Glul, Glyatl2, Gnb1, Gne, Gnmt, Gnpnat1, Gsta2, Gsta3, Gstt3, Gucy1b2, Guk1, Gusb, Hadh, Hal, Havcr1, Hibadh, Hmgn1, Hnrnpk, Hspa5, Hspb8, Hspe1, Immt, Insig2, Ip6k1,
Itih4, Itpa, Kank1, Katnbl1, Kcna2, Kmo, Lamp1, Ldhal1, Lman1, LOC100125365, LOC120102456, LOC685548, Lrpap1, Ltap1, Macrod1, Mal2, Manba, Manf, Mgat3, Mif, Mogs, Mrfap1, Mrpl15, Mrpl41, Mrps16,
Mrps18a, Mrps24, Mrps5, Mrps7, Mterf4, Napa, Ndufa5, Ndufb11, Ndufb5, Nfe2l2, Ninj1, Nme2, Nnt, Nomo1, Notch2, Nqo1, Nr1h3, Nrep, Oas1k, Osgin1, Pabir1, Pacc1, Parp16, Pccb, Pdia3,
Pdia5, Pgap6, Pgk1, Phb2, Pigr, Pitpnb, Plk2, Plpp3, Pmpca, Pmvk, Pnrc1, Pon1, Ppa1, Psma5, Psma6, Psmb10, Psmd2, Psme2, Pts, Puf60, Pxmp2, Pyroxd2, Rab38, Rab5if, Ran,
Rarres2, Rbbp6, Rbbp7, Rbis, Rbpms2, Rcbtb2, Reep6, RGD1309362, Rnase4, Rpl12, Rpl6, Rps17, Rps19, Rps3a, Rps8, Rrp7a, S100a16, Sdf4, Sdhd, Sec11a, Secisbp2l, Selenof, Selenop, Septin9, Serp1,
Serpina10, Serpina3c, Serpind1, Serpini2, Shfl, Shmt2, Slc22a18, Slc34a2, Snw1, Sod2, Son, Srd5a1, St3gal6, Stac3, Stt3b, Sub1, Sult2a1, Sumo3, Swi5, Sypl1, Syvn1, Tacr1, Tars1, Tcp1, Tent2,
Tfrc, Tln2, Tmed7, Tmed9, Tmem150a, Tmem183a, Tmpo, Tpt1, Trnt1, Tsc22d1, Ttn, Tubb4b, Tubb5, Txn1, Tyrobp, Ubl3, Ubqln1, Ugdh, Ugp2, UGT1A6, Ugt2b15, Uqcrh, Vamp4, Vdac2, Vdac3,
Wbp1l, Wbp2, Wdr83os, Wfdc2, Ybx3, Zfand6, Zfp36l1, Znrf1
